Expression In Striatal Cells Of HdhQ109 HD Mice GSE42107
Homo sapiens, Enrichr library HDSigDB Human 2021

Study: GSE42107
Set type: gene signatures collected for Huntington's disease research
Resource: https://www.hdinhd.org/

Genes (1700):
ABCC3, EYA1, PSIP1, CDK19, SUSD5, MTHFS, PDE10A, ATXN7L3, CPEB4, FBXO45, PRPF39, ARAP2, NQO2, FGFR2, S1PR4, PPP4R3B, ACAA2, FGF10, TIMM22, RAB43, IFNA6, EIF5B, SMAGP, RNF2, CCDC169,
PRSS3P2, IFITM1, RHBDD2, PINLYP, CAMSAP1, RFC1, ST14, SNAPC3, IFNA7, TUFT1, IZUMO1R, COL27A1, VAMP1, VINAC1P, BRDT, AGBL2, NAGPA, RAB11A, PROCA1, FGD5, TESK2, ITGAE, TSPAN33, PCED1B, MAGEB16,
MMAB, URI1, AVPI1, SLC36A2, UROD, PCDHGA7, CYTH3, SHQ1, SNX13, XK, SSBP1, RPS6KA5, SAT2, CSH2, SULF1, TERT, TKTL1, SULT6B2P, PIM2, FAM3C, AKR7A2, DIO1, DNAJC25-GNG10, OR52M1, OR2A14,
UGT2B4, CXCL9, ABHD16A, TEK, SLC22A12, BAG2, IRX5, CACFD1, RFTN1, MCOLN3, PPIL1, RHOH, ASAP2, MSANTD2, CBX5, HIPK2, GSS, CYTH1, IPO9, ATP7B, TRPT1, PJA2, MOB3C, DNAJC25, SLC35A5,
LYRM7, BBC3, PPCDC, RNF146, RAB6C, STAMBPL1, PMPCA, OR7A2P, TWNK, DHX9, SEMA4D, CRACR2B, ILRUN, RNF19A, ARPC1A, RIN1, NPRL2, LRRCC1, ANKRD11, RPS19BP1, NUBPL, POLR3B, PARP11, RASEF, TMEM186,
LECT2, DNAJB13, PPP1R2B, ASB6, SUCO, TRAF3, STAG1, IER3, RPS17, TBCCD1, AP1AR, TBX1, DDX3Y, SRP54, IFITM3, CALHM2, SERPINA1, INTS7, FARP1, DMKN, TMEM14EP, RALGAPA1, PFDN5, AMOT, PPP1R2,
RBM34, TBXAS1, POMGNT2, SCN2A, TSPAN8, CD8A, KRT83, MBOAT2, NT5DC3, HOXB9, TRMT10C, SPTBN1, BPIFA2, BRD10, DCUN1D5, NADSYN1, CIB1, RABL3, CNOT9, EEPD1, IFNA16, PANK2, RBMY1B, HID1, OR9I1,
ITPRID1, TOPORSLP, FADD, HNRNPAB, OGFRL1, GTF3C1, MCHR1, PCP4, TRIB3, SCTR, RBM18, CPLX3, EMC2, MGAT4D, ABCA6, LY6H, PRKAA2, MAGEA9, ANKRD33B, SKP2, MEOX1, OTOA, RAD51AP2, BRI3, GAREM1,
FUT8, SOSTDC1, FTHL17, GBP3, PCNX4, ZNF821, SGPP2, SOX5, CTF2P, NRDC, JOSD2, HNF4G, TNKS, MYLK, MIER2, CDK2, RETN, SLC8A1, ELMO2, STK31, FTH1P19, DRD2, SLC4A7, MOV10, FAAH,
KIF9, TYW3, P2RX1, MAGEB4, WNT7A, RAPGEF1, PEX11A, KIF21B, ZDHHC7, FANK1, RMND5B, SIGLECL1, PPM1A, B3GALT1, TERB1, THBS3, PRKDC, CRYBG3, TIMM50, MTCL2, DUSP18, WAPL, GH1, KCNJ8, MRPL16,
H1-3, TSPYL1, LRG1, KLRC4-KLRK1, SRD5A1, LRRC45, SLC13A4, COL7A1, PRPF3, SH3GLB1, ANKS1B, TFPI2, LSR, SAMD14, SLC6A8, MPO, PLPPR5, HSFY2, CYB5B, TUBGCP5, TUBGCP3, DNAJA4, TICAM1, CCDC83, GSTM2,
REXO4, PTPRK, IGSF10, AIFM3, MAGEB2, PLS3, CDH11, TOMM70, RIC3, SLCO1A2, PARP3, RNF167, PPFIBP2, CCDC50, JAK3, CCDC186, LGALS9, NOP16, SURF1, ADCK5, TIMM23, CECR2, MAGEB6, VPS29, RAB6D,
PTGS1, SERPINB6, FAM76A, CHRNA3, PSG7, WIZ, KIF3A, CCDC182, PRSS3, SMG9, EEA1, GRK5, STRIP1, MAGEA6, ZNF670, SPOP, RECQL, SMYD5, SYCP3, GIMAP7, UGT2B10, BDKRB2, CSTA, OR1E1, CNTRL,
TPST1, WDR70, ALG6, SERPINC1, MAGEB6B, GATA4, NFYB, PREX2, CACNA1G, NUP160, FKBP14, FBXO46, ABCB7, UNCX, CHMP1B, UNKL, ANKRD6, PACRGL, NLGN2, LDHB, DGKE, AXDND1, KDM8, PSMD5, CNPY3,
IDUA, PRSS40A, TMEM179B, DPEP1, SFR1, PRSS2, TTYH3, MGAT4C, APOL2, MRPL13, ARHGAP25, ASIP, OR7A17, LAMA5, PRR15, CLPB, MSLNL, LYRM2, AKAP10, ITIH5, KCNS1, ASB5, NUCKS1, WDR18, NR1D1,
VSTM2L, RIT1, PMPCB, EFEMP2, ZNF592, FBXO47, SMNDC1, CPEB2, TSHR, ZNHIT3, SMAD1, APOL4, C1QC, ARHGAP21, MICU3, HDGF, IL12B, MYO9B, SNAPC5, CRCT1, MAGEA8, DAZ1, DEFA5, SEPHS2, NRBP1,
IFNG, SLC35H1, ZNF333, OR8K3, SF3A2, MSN, CLEC14A, UGT2B7, KLHL26, KRABD5, PLPP3, CEACAM21, RBMY1E, IFNA21, CACNA2D3, IFI27L2, LGALSL, PSG8, DAGLA, NSL1, UQCR11, MSI1, ELF2, SLC4A5, DOCK7,
BSG, EFNB1, VWA3B, JDP2, MLH3, KRT86, OR5W2, DPAGT1, DIDO1, EGR2, EGFL7, SYT15, UQCRQ, ALDH16A1, UGT2B17, CYP2B6, FAT3, RPGRIP1, IL33, DARS2, RESF1, STOML1, RRM2, CARS2, TIMM44,
CAB39L, SPC25, ACAD10, GTSF1, MPI, TCP11L2, NKX6-2, CRLF3, BRIP1, SLC7A8, ZNF185, H6PD, VPS33A, MS4A19P, MAGEA9B, ADAT1, CBY2, HACD1, CD200R1, BZW2, APIP, CHN1, RBMY1A1, H2AC8, FCHSD2,
PPIP5K1, PDZRN4, PDZD2, UBL4B, LRRK1, DSP, CFI, KAT6B, FHL5, XPA, FHOD3, FOSL2, GLDN, DAZ4, NPR1, LYPD8, NEUROD6, EPSTI1, ITGA11, PROM1, SH3YL1, TMEM14C, DDX51, UBA7, CA8,
AEBP2, STAT3, LRRC3, CDC40, PLCG2, CRLS1, DOC2B, KTN1, RGS17, PCDHGA8, NIPAL2, CCDC88B, MPEG1, GTF3C4, TUBA1A, MTERF2, RBM39, HABP2, TIMP4, NFS1, SECTM1, HTR2B, WDR27, DUS4L, DHCR24,
CLRN3, SHCBP1, GFY, APONP, ACIN1, KLHL11, RBMY1J, BRD4, SRRT, SELENBP1, OR5K3, MAGEB1, MYT1L, UPP1, CTNNA2, TLDC2, EIF2B1, GH2, TUBA1B, CACNG1, POP4, OAF, CLINT1, EXTL3, IFNA13,
HOXB3, ZFP2, ZNF511, ZNF410, SCN8A, KDM1A, OR7A10, RALGPS2, NCOR1, SPINT2, LTBP1, SLC22A10, LBH, LIN54, LARP1, N4BP3, HNRNPH1, DHRS7, GLS2, MYDGF, ST8SIA6, TPRG1, TPI1, NT5E, UBE2L6,
PTPN22, FAM199X, CCL17, RBMY1F, ARFGAP2, ABCB9, OR4D10, COX8C, E2F6, NEK8, OR5G3, LSM2, TYK2, PLXNB1, CNBP, THBD, MRPL23, TRAPPC2, CHMP4B, MC2R, TLCD3B, OAZ1, MCPH1, NCS1, MOSMO,
MAPT, TASOR, TMTC3, ROPN1, NCOR2, ACTN4, SUCLG2, GEMIN7, CDC7, CSNK1G1, KANK1, LGALS4, KCNN1, MAGEA3, IRS4, EIF2A, REG3G, THAP4, CDH13, NEK1, KATNA1, CEACAM7, SULT1E1, LRATD1, RPL34,
NSMAF, OR5P2, RGP1, LCOR, YIPF6, MEP1B, TMC5, KLF4, ECHDC3, NAA10, TIAL1, KMT2C, PRDX5, C1QTNF3, CDKL4, ZNF385A, INAFM1, UCP2, TMEM181, BCAT2, IL9R, GTPBP1, SLC4A1AP, UGT2B11, NKX1-2,
CD27, CYP2D6, CEACAM1, STK26, LYPLAL1, ADAMTS4, PPP6R2, POM121, NFAT5, DEFB106B, OR1N1, ALDH1A3, TRAPPC6A, CAMK1D, NIN, GALE, TMEM50B, TTLL8, KNOP1, ANKRD60, UGT1A7, CAMK2A, MON1A, CASK, CSF2,
ZNF574, DLG3, BMPR1B, GNPDA1, SPACA3, RPSA2, MTCH2, KIAA1217, RAB4B, OR4C45, RSPO1, IFNA5, MLEC, PNKD, GMDS, SNX2, PIGR, RB1CC1, ZNF398, RAB2A, HERC1, GET3, DAZL, ANTKMT, HIC1,
GBP2, KLHL22, LMBR1, LAMA4, CDC42BPA, PTPRZ1, GIMAP5, MMP16, UGT1A8, ABCG5, CLCA4, POLR1B, UCN, PMEL, TRIM44, SLC24A1, RGS3, MTHFSD, ZRANB2, RADIL, LOXL2, VMP1, TTC27, SLC12A6, RPSA,
LGALS9B, VSTM4, FASTKD3, SLC25A4, CMTR1, SPATA31D3, PDLIM1, ARHGEF25, LEP, FADS2, LRWD1, ABCF2-H2BK1, OPRM1, EYA2, GALNT6, IRAK3, SCCPDH, GBP1, OPRL1, ZIC1, NBN, HOMEZ, MINDY3, STXBP5L, CELSR1,
PTPRE, RBBP7, WRNIP1, IGF2R, RBM11, IL6R, PCDH20, MFN1, PPIP5K2, GCSAM, RASSF8, NBEAL1, DPY30, VEGFC, FSTL1, P2RY6, PRORP, ATP6V0D1, NXF2B, TSPAN12, RPS21, FAM110D, FOXJ1, ATOH7, ANAPC10,
PHIP, SERP1, IWS1, ARHGEF38, CIMAP2, MICALL2, DOCK3, FPR1, H2AC7, TRAF3IP2, GRPR, PAQR4, PHLDA1, BRIX1, LRRC74B, EIF4E, UCHL3, GUCY1B2, EXOSC10, ABCA1, PPP2R3A, AVL9, DRAP1, SLC4A9, FBN1,
INKA1, BBS1, OSBP, FBXW9, SETD5, PLCL2, DPP8, METTL3, CLASP2, DGKA, HSFY1, CELSR2, TMEM178B, EXOC8, ABAT, SLFN11, ZNF654, MRPL38, ATP5MC2, IFNA14, ELMO1, DAZ3, TJAP1, NECAB1, JADE2,
POM121C, PARP8, CLIP3, PARG, SYT15B, SCML2, COPE, IFI27L1, RHCE, KRT81, PLEKHG3, ZBTB14, OR8G5, SRC, C1QTNF4, IFNA17, MARCHF7, M6PR, CHST12, ZCCHC3, NCAPH2, DCP1A, CLEC7A, GLYAT, FRYL,
ALPK2, GPR176, IFNLR1, ZFP1, YWHAB, VPS45, IFT74, PFDN1, NXF2, MAGI1, VAPA, TARDBP, ARHGAP24, SPRING1, RBMY1D, IPPK, CNOT6, USP48, RASL11A, ZMYM1, ELOVL3, MED28, TMEM69, HIBCH, GPR162,
ORMDL3, LRRC57, AXL, RHD, NT5C2, ABCA2, CRYBA4, ZNF267, TMEM14B, CTU1, ZWILCH, GSTO2, GPX8, PRSS33, UGT1A9, PYHIN1, ARL11, TOMM40L, KLHL29, CNOT2, SEPTIN7, ZBTB25, MAGEA4, CCDC63, TSPYL6,
CEP68, MYO3B, ADGRV1, SLC1A4, GRM8, CAP1, TAB1, KCMF1, PKP4, ADD3, MAGEA2, CD2BP2, BATF, RET, MEGF9, SNRNP27, CC2D2A, KLF11, SIGLEC24P, USP44, DENND3, SMOX, AHNAK, SSBP3, HSCB,
MGAT5, OR5T1, SPRY1, RTN4R, BPTF, RCHY1, IGSF23, SLC48A1, EML6, DNAJA3, PRSS53, CNOT8, AFF4, KLK1, PGC, PIP4P1, GALNT1, UNC79, ZMYND19, RAB8A, S1PR3, GJE1, RCCD1, PPP1CC, USP53,
HMGB3, AKR7A3, IL4, SHISA5, CBR1, PTPMT1, HOOK1, RPL27A, GABRB3, JPH4, AADACL2, IMPACT, CHRNA2, DCLRE1C, ZNF750, SOX2, GAK, GOLGA1, SUMO2, NUP50, DEPP1, SEMA5B, CSMD3, SLC35F3, WDR81,
BMX, LIPE, NOXRED1, AMBRA1, ILK, IFNA1, CSH1, GALC, TNFSF13B, SAMSN1, SLC18A1, INHA, ZNF136, ABCC9, BRAT1, RBBP4, EIF1AD, P3H4, SLC43A3, NWD1, PCDH8, ANXA13, UTP25, OR2T5, TNPO1,
SLMAP, MTMR3, ZNF746, CD200R1L, ZNF608, TSLP, EPOR, HSPA12A, RAB17, OR5P3, WFDC1, STT3A, FAM120C, HOXD13, SGMS2, APOL3, LINC02210-CRHR1, GPX5, TLE4, GRIK3, FBXL5, CACNA1A, SUN3, OPA1, DOLPP1,
SLC25A2, SLFN13, HSPA4, CCDC93, MARK4, CEP70, IDH2, CAPZA3, RELT, TRIM61, TP53RK, C1S, KRT33A, BBS7, ZNF768, ZNF354B, GPR22, MNDA, NSD3, RFX3, RPUSD3, OGT, DDX3X, MEDAG, ASL,
OR4D1, A1CF, B3GNT9, CES1P1, SRM, UGT1A10, FAM241A, RAP2A, KRT4, CFAP44, FBXW4, LRRC7, PLEC, MVB12A, SPRED2, MAFK, SNX31, ACYP2, TNP1, MDN1, ROBO4, EFCAB7, PDE4DIP, FOLH1, SLC60A1,
ZNRF4, SAXO6, REG3A, RBMY1C, EDN3, GNB5, MYO9A, FBXL17, SMIM8, HNF4A, ZNF354A, WNT4, SUMO3, KLRK1, CLEC10A, TCF7L2, DACT1, TBC1D2B, CRACR2A, PPP4R4, USP45, PHF20L1, KRTAP1-4, DDR2, IPO4,
HPCAL1, LMO7, MMP25, FBXO3, PPP4C, MYOT, RAPGEFL1, CENPO, IP6K2, YIPF1, LSM1, MAGEA11, CYP2C9, MCTP2, ADAD2, GALNT10, FBXW7, RBM7, ABCF2, LIF, PLA2G5, PARN, BPIFB6, ROR2, SUV39H1,
STMN3, RHOT2, TMEM74, CCM2, DEF8, PGLYRP4, FKRP, MANEAL, ZKSCAN8, SLC24A2, DMRTC2, RETREG3, GRHPR, OR2T29, SGSH, SORBS1, FAM89B, CD2AP, SYT7, IBA57, TEX46, ZC3H14, RAB7A, TRPC4, POM121B,
CES1, CATSPERG, MPL, RBPJ, GNAQ, PKNOX1, CEACAM6, PTP4A2, GRPEL2, IFNA4, PHF6, SFXN1, CKLF, PIP, GIN1, PGP, ZNF880, CRHR1, HCFC2, PRDM4, DTNBP1, FAP, GSTCD, SUN5, IFI27,
OR8G1, CRYGS, PSMD11, GAPVD1, IBTK, FKBP9, PAN2, NOTCH3, OR1E3, FLT4, ANKRD22, CEACAM19, TTC9C, LPCAT2BP, B3GALT2, FNBP4, WNT11, IGBP1C, BICDL2, RECQL4, ADH7, YTHDF3, ADAMTS5, FAM20A, MROH2B,
ADRA2B, ABCA3, KIF5B, CACHD1, SYAP1, CCDC9, INSIG1, CTC1, MAGEA10, NECAB3, CCDC137, SLF1, PDYN, FAM149A, TRIM69, TAF1L, MIP, CHMP4BP1, MTERF1, CSF3R, TMEM229A, ITGAM, IL12A, TAX1BP3, KAZN,
RIMS4, DAG1, SIAH1, MIB1, DMWD, PIK3C2B, TAF1, MYH14, QKI, PDCD6, IFITM2, NUDT9, IFNA10, ACSL4, RWDD3, DAPP1, MEIG1, MAP2K6, SGCA, DDX10, PLEKHF2, GOLT1B, NAA38, PIGW, TCEAL8,
AAAS, CDH24, NOP14, AK2, MACROD2, ZBTB45, SIPA1L2, TAF6, TIMM23B, ZNF148, FPGS, IGF1, B3GNT5, PFN4, BRME1, PRSS1, NUPR1, DEFB106A, RAD23A, LCN2, PGAP6, CUL3, FBXO41, GMPPA, PPP1R2P1,
AMD1, H2AC4, SLC16A10, ODAD4, OR4C15, PSG1, KRTAP3-1, SPOCK2, CTIF, CDRT4, SHOX2, FMR1NB, ASB2, GALNT18, KRTAP1-3, PSG9, MLLT3, PDGFC, MLST8, MXI1, STARD8, ROPN1B, ENPP4, PNOC, SERPINA3,
RBBP6, QRFPR, TNK2, CEP44, CYP2D7, SPRY4, OACYLP, HS3ST2, DTWD1, MAGEA1, SLC22A25, IRGQ, NDUFS3, SLC7A7, MOSPD3, ASB7, YEATS2, GDF5, WDR41, CYP2G1P, KCNMB1, DAZ2, KRTAP1-5, EFCAB14, OR5T3,
PNISR, SH2D7, CHRNA1, CCDC57, TNFRSF8, DEPDC1, KRTAP1-1, SV2C, ANKRD9, E2F1, OR51A7, HLA-DOB, SCGN, SUPT16H, MGME1, DOC2A, FLRT3, CKAP4, BFAR, FBH1, ACAT2, SCN4A, DNAJC16, PCDHAC1, RASL10A,
ZBTB22, DFFB, ADAMTS2, RBM38, IL21, TMED1, EPG5, MYOM1, ABCD1, DDHD2, TMEM52B, PCDHGB4, STAB1, SVIL, ITGB5, TYSND1, STXBP6, ARID3B, PIPOX, SLC38A9, ZNF703, CFAP58, SLC25A44, CCDC178, PKLR,
PDK3, ZNF513, SV2B, PLXNA1, ZNF341, FOXP1, SCN3B, CALHM5, RUBCNL, CLIP1, MRPS30, KAT14, NAGK, ZNF184, GLIPR1, KCNK9, CYP2C19, FUCA2, SYP, HYAL6P, NKAIN3, CD79B, PINK1, KIAA2013, KLHL9,
MRPS25, MAGEA2B, DDB2, RAD51AP1, LMO1, CHMP2A, SLC35D1, CALML5, SNX30, MAD2L1BP, OVCA2, GATA1, FAM149B1, PAM, DENND5A, CRTC1, PTRH2, MYLK3, HMG20B, TIPIN, DCDC2C, DSG4, ZNF319, TMED3, RNF212,
ZBTB10, TTK, CARMIL1, SORCS2, ZSWIM3, GID4, SLC22A9, ZMAT2, KCNH5, TMEM154, HPS5, RPL9, HCCS, GMPPB, MKRN3, ZDHHC24, FOLH1B, PLSCR1, CENPT, STK32B, RADX, HMGN3, WWC2, CIAO2B, LAMP3,
NAPEPLD, PTGIR, ZNF212, UGT2B15, VPS37C, IPMK, NSD2, VAV2, SYNJ2BP, PLOD1, ATP11A, DECR2, LAT, COX15, PRSS40B, KNDC1, CYB5R5, APOL1, ERAL1, SPTSSA, MAT2A, RAI2, DYNLRB1, ATP6V0E1, KCNE3,
SLC24A5, GLDC, DDHD1, CSHL1, GP1BA, TTYH1, P2RX6, ZNF655, LAT2, LAMB1, SAAL1, DAZAP1, AP1G2, PTEN, ADAM33, RITA1, AKT2, TRIM65, IDO2, NUMBL, SACK1F, GLRX3, SLC15A1, PSG4, BLOC1S6,
GDNF, APBB1, MATN1, HK1, MSI2, EDA2R, PHF20, SIGLEC1, TP53I11, CENPB, SPATA9, TIMP2, RPAP2, PNP, STAU1, CYB5D2, MAGEA12, REPS2, IFNAR2, TDRD1, PIAS4, MEP1A, RP1, BPIFB2, COL14A1,
ALDH3A2, ALPK1, RNF111, TRIM42, ECI2, LYZ, LGALS9C, SNF8, FOXK1, DERL2, UGT2B28, BTBD1, FGFBP1, CGN, MAP3K15, FXYD4, FOXJ3, ZNF385B, TLR3, PRKCG, TMEM14DP, RORA, SPATA31D1, CYP2C18, CUL1,
MBD5, USP27X, IFNA2, SLC2A4, PEX5L, SDHAF4, RNF8, KCNH2, PKIG, EIF2B4, GALNT13, TRAPPC6B, OR2AP1, BCL2, DDX21, TMPRSS11D, RPE, OR51G2, AKR7L, MEX3B, IGSF21, RNF214, CD6, CEACAM5, PSG6,
OR2T4, ACSF2, CEP41, KIFBP, AP1S3, VSNL1, SF3B2, ATP2B2, SETD1A, KRT28, IFNA8, TBC1D4, CLK2, SCN9A, SERINC2, FSCN3, VAV1, KRIT1, CFDP1, UBXN8, KCNJ3, RDH13, FOXO1, SH3RF3, GRTP1,
BCL6, IDS, TNRC6C, KMT5A, ZNF318, VWCE, SLC32A1, EAF2, OPTC, PIK3R4, PROS1, PKN1, BMP1, RAB6A, DMXL1, GK5, SALL4, ZNF408, LIAS, IER3IP1, NFATC1, TBC1D9B, MDM2, BOLA2, PDLIM2,
CFAP91, ST8SIA2, WDR48, OXR1, CERS6, IDO1, OLA1, NPR3, IFT38, SDCBP2, ANGPT1, SMC2, TRIM35, GBF1, RNF150, RNF44, MPRIP, VAT1, CXCL13, ZNF274, SEPTIN2, MBTPS2, CENPQ, CLSPN, GABRG2,
TUBAL3, ZFP90, RUSC1, B3GALNT2, KRABD3, RABGAP1L, TEX12, CLIC4, OR5AN1, KCNA4, AFMID, CPSF3, FBXL13, RHOBTB3, SOBP, AP2B1, CLASP1, SLC17A1, MC4R, BOLA2B, IGBP1, DOHH, CNTROB, DES, SLC25A24,
GTF3C2, CKM, CTNS, BFSP2, SDC1, OIP5, GOLGA2, DST, IGSF6, SLC26A8, KLHL6, DNAJC17, RPEL1, DHX8, NFIB, LINS1, SLC6A2, NEUROD4, ABLIM3, IGF2, ZDHHC20, BLNK, PSG3, PRKAR2B, NFRKB
